Organism: Rattus norvegicus
Source: Enrichr library DrugMatrix
Set type: genes differentially expressed in rat or human cells and tissues after a compound
Resource: https://ntp.niehs.nih.gov/drugmatrix/

Up-regulated or higher (294):
Cotl1, Esd, Proc, Spp2, Selenop, Faap24, Prpsap2, Churc1, Plekha1, Cpd, Glul, Nlgn2, Cdc42, Klf4, Kti12, Mmp2, Crem, Fbln5, Slc25a30, Acsm2, Dpp7, S100b, Aifm1, Zfp354a, Kcna2,
Atp5mc3, Acsl4, Pgap6, Slc6a8, Msrb1, Mrps35, Bdh2, Ipmk, Slc6a18, Gadd45a, Pcbp4, Kiaa1191, Agxt2, Tsku, Psmd4, Ugdh, Mgat3, Hao2, Btg2, Herpud1, Rin2, Hand1, Slc22a1, Arid2, Fasn,
Klf6, Pbld1, Cxcl16, Tst, Gldc, Clcn1, Klk1b3, Mpp1, Auh, Ctdsp1, Dnajb9, Tnfrsf12a, Tmlhe, Rbbp7, Ppp4r3a, Gem, Prelid1, Atf3, Trappc1, RGD1563521, Creg1, Furin, Slc17a5, Crat, Cxcl12,
Maf, Dmgdh, Slc25a25, Rai14, Acaa1b, Zfyve21, Tob2, Mrpl43, Col4a5, Vps51, Rtl8a, Aldh3a2, Chd4, Slc29a3, Pawr, Atp6v1a, Myh9, Mrps5, Ldhd, Secisbp2l, Cidea, Ucp1, Ciapin1, Glb1, Hadh,
Snrpb, Ndufa3, Gclc, Adamts1, Popdc2, Pabir1, Plpp3, Trim28, Ddc, Emc3, Cdkn1a, Sdhd, Arhgef7, Wbp2, LOC302085, Thnsl2, Ripk4, Marchf6, Atp2b1, Tpm4, Col6a3, Kmo, F3, Tns1, Dram2,
Dync1li2, LOC690109, Rps3a, Decr1, Igfbp3, Picalm, Rarres2, Rnf5, Cstb, Tmem51, Gnb1, Baat, Pck1, Slc2a5, Cnot8, Psmd2, Cpeb4, Nrep, Med1, Etf1, Pecr, Gatm, Snx6, Ephx1, LOC120101643,
Glod5, Inhbe, Uso1, Klf7, Aspa, Sfrp2, Per1, Slc27a2, Rps11, LOC682217, Etnk1, Jun, Dao, Ifrd1, Nfe2l2, Tacr1, Lmcd1, Chst10, Dgkg, Anp32a, Abhd14b, Mgll, Atp5f1d, Tmem205, Ube2f,
Akr1a1, Txnip, LOC120102456, Cpne3, Krt7, Snx5, Cideb, Psat1, Sc5d, Hpgd, Sar1b, Aldh6a1, Tln2, Ninj1, Puf60, Plac8, Coa5, Pxmp4, Palm2akap2, Ptgds, Slc7a9, Calm3, Dus1l, Tnfsf12, Hrg,
Ethe1, Hopx, Pnrc1, Pah, Lamp1, Rrp7a, UGT1A6, Fbp1, Gstm1, Gsta3, Slc25a36, Eps8, Eif5, Apoo, Adora3, Sult1c2a, Brd2, Gdi2, Xylb, Tmem252, Prss8, Cxcl10, Vamp2, Pacc1, Atp5f1c, Scnm1,
Hspa8, Vmp1, Mrps18b, Hmga2, Cryab, Klf9, Gda, Psph, Mtarc2, Nr1h4, Acss2, Rhoc, Mag, Lyplal1, Ndel1, Sert1, Usp2, Csde1, Mpc1, Perp, Tbce, Slc25a45, Bmpr2, Dusp2, Pcbp1,
Mrpl15, Sat2, Igsf11, Depp1, Bhlhe40, Ddx6, Banf1, Cd74, Zfp36, Slc4a4, Scn4a, Dcxr, Ctsh, Slc40a1, Tsc22d1, Tpcn1, Dlc1, Rps17, Crtap, Folr1, Cela1, Abcc4, Abhd17c, Tgif1, Dusp7,
RT1-Da, Acta2, Khk, Acly, Nat8f3, Gpx2, Ednrb, Tfrc, Fbxo9, C18h18orf32, Crb3, Glyatl2, Gspt1, Snw1, Nptxr, Btf3, Grhpr, Tsc22d4

Down-regulated or lower (306):
Abhd14a, Acaa2, Acadl, Acads, Acat1, Acox1, Actr10, Acy1, Adam15, Agrn, Ahcy, Akap17a, Akr1b1, Akr7a3, Alas2, Ankrd10, Ankrd13c, Anxa1, Anxa5, Ap2m1, Araf, Arl2bp, Arl6ip5, Aspg, Atp1b1,
Atp5f1a, Atp5mc1, Atp5mc2, Atp5pb, Atp5po, Atp6ap2, Bend5, Bkgd, Bpgm, Bri3, Bsg, Btbd1, C13h1orf116, C1h11orf58, C1qbp, Calm2, Canx, Ccdc47, Cd63, Cdipt, Cdkn2c, Cdo1, Ces1c, Chmp5, Chordc1,
Chpt1, Cib1, Cisd1, Cisd3, Clcnka, Clk2, Clns1a, Cltrn, Cmbl, Cnot10, Cnppd1, Commd9, Comt, Cops2, Cops4, Cops9, Cox5a, Cox7a2l, Cox7b, Cryz, Ctbp1, Cyb561, Cycs, Cyp4a8, Dcn,
Defb1, Dek, Dhrs1, Dhrs11, Dio1, Dnpep, Dpp4, Dstn, Dynll1, Echdc2, Egf, Eif4g2, Emc10, Enpep, Epcam, Ephx2, Exosc4, Ezr, Fahd1, Fahd2a, Fem1b, Flna, Fmc1, Fos, Fst,
Fth1, Fxyd2, G0s2, G6pc1, Galnt11, Gars1, Gbe1, Gclm, Ggh, Gpm6a, Gpx3, Gss, Gsta2, Gstp1, Gstt3, H1f0, Haao, Hibadh, Hmgb1, Hmgn3, Hnmt, Hsbp1, Hspe1, Ibsp, Igfbp5,
Inmt, Ints14, Irf2bpl, Itgb1, Itm2c, Ivns1abp, Jade1, Klc1, Pnp, Kmt2b, Krcc1, Lactb2, Laptm4b, Ldha, Ldhal1, Lhpp, Lmbrd1, LOC103690178, Lrp2, Lsm5, Lypla2, Lyz2, Macroh2a1, Mat2b, Mavs,
Me1, Mesd, Micos10, Miga2, Mpnd, Mrpl17, Mrpl28, Mrps23, Mrps33, Msh2, Msl2, Mtmr6, Ndufa10l1, Ndufa5, Ndufaf8, Ndufb10, Ndufb5, Ndufb7, Ndufv2, Nedd4l, Nedd8, Nek7, Nherf1, Nid2, Nme2,
Nnt, Nomo1, Npc2, Nr0b2, Nudt4, Odc1, Osbpl9, Osgin1, Ostf1, Pccb, Pcolce, Pdia3, Pdrg1, Pgam1, Pgk1, Pklr, Pls3, Pnrc2, Polr2f, Ppfia4, Ppp1cb, Ppp1cc, Ppp1r1a, Ppp1r1b, Prdx1,
Prdx2, Prph, Psma5, Psmc1, Psme1, Psme2, Psmg1, Pth2r, Pts, Pttg1ip, Pyroxd2, Rab11a, Rack1, Ran, Ranbp1, Rap1gap, Rbbp6, Rbis, Rbm10, Rbp1, RGD1561181, RGD1564906, Rhoa, Rnf128, Rnf19a,
Rnf7, Rpl10, Rpl10a, Rpl21, Rpl23, Rpl29, Rpl39, Rps15, Rps19, Rps20, Rps6, Rps8, Rpsa, Samm50, Sec31a, Selenof, Septin4, Serp1, Serping1, Sh2b1, Slc22a12, Slc22a2, Slc25a3, Slc3a1, Slc7a12,
Slco1a1, Slco1a8, Smad5, Smpd1, Snrnp27, Sod1, Sod2, Sostdc1, Sox18, Sparc, Spp1, Sptbn1, Sptlc1, Srsf5, Stard10, Stmn1, Stt3b, Stx7, Sub1, Sult1a1, Swi5, Sypl1, Tbca, Tceal9, Tcp1,
Tff3, Tm9sf2, Tmed10, Tmed2, Tmed7, Tmed9, Tmem256, Tmem50a, Tmt1a, Tnc, Tpt1, Tram1, Tspan3, Tubb5, Txn1, Txndc15, Tyro3, Ube2b, Uck1, Ugp2, Umod, Unc5a, Uqcrh, Urod, Vdac2,
Vim, Xpo7, Yaf2, Ybx3, Zeb1, Zfand6

Gene set: NN'-Diphenyl-P-Phenylenediamine-1000 mg/kg in CMC-Rat-Kidney-3d
